Set: AA-59-HG56_0.01uM
Species: Homo sapiens
Database: Harmonizome dataset NIBR DRUG-seq U2OS MoA Box Gene Expression Profiles
Description: Dose=0.01uM, Metolazone, Carbonic Anhydrase Type VII Inhibitors targeting CA4, CA5A, CA7, CA12, CA5B (Novartis, 4170)
Link: https://pubchem.ncbi.nlm.nih.gov/compound/4170
Set type: drug perturbation
Association: gene-drug perturbation associations by differential expression of gene following drug perturbation
Measurement: gene expression by RNA-seq

Increased expression (3):
- FKBP1A (FKBP prolyl isomerase 1A)
- SERP1 (stress associated endoplasmic reticulum protein 1)
- TIMM8B (translocase of inner mitochondrial membrane 8 homolog B)

Decreased expression (4):
ZRANB2, CTSC, LEPROT, DEPDC5
